Organism: Homo sapiens
Source: Enrichr library Sciplex Drug Perturbation Signatures 2025
Set type: genes differentially expressed after treatment with a drug or compound
Resource: https://jaspar.elixir.no/

Up-regulated or higher (497):
PNN ABCC1 NUP43 INTS9 CMC4 B3GALNT2 NUP133 WAC PPP6R3 CA8 ATXN7L1 POLA2 ATP5F1A PLEKHA2 ZFYVE16 AKT2 IGF2BP3 SMYD3 DCUN1D1 DTNBP1 LRP6 TUT4 SFXN1 ABCB8 KDELR1
PWWP2A IGSF1 NR3C1 ARHGEF6 URI1 NDUFV1 DLG5 VCPIP1 FNDC3B HLTF GMPS ALDH1A2 CPED1 MYB SLC11A2 PIK3CB ARID1A CCM2 PIGL ZNF804A EXOC1 CDK19 EGF SETD2 DNAJC7
HS3ST3A1 CABIN1 NSUN6 BMP2K RBM26 NCAM2 ATP2B4 NLK MBOAT7 BAZ2A VPS29 ZFPM2 ZMYM4 CLCN3 POLR1D NRDC KCNQ5 RPL14 ACTR3C TMEM192 FBXW8 TWSG1 MECR GSE1 MASTL
MUSK PDIA6 ATAD3A ORC5 KAT6A KDM6A SLC35F2 ITFG1 LRPPRC MAU2 MDH1 KIAA1958 UPF2 PLEKHA8 ARHGAP11B PCDH9 ZBTB35 PSTPIP2 XRRA1 PPM1G NUDC KIF21A ITSN1 ANKRD27 RACK1
KHDC4 TFR2 SNX29 TRIM27 ARMC8 KDM7A PIEZO1 RBFOX2 ANKRD17 TRMT2B PIP4K2A RALGAPA1 SUPT6H ACSS2 LPIN1 DHCR24 HNRNPM PRPF8 ROBO2 HECTD1 NDC80 PTPRA RPN2 MCPH1 SMURF2
MORC3 NVL SIMC1 ZZZ3 HSF1 NSMAF PRAME ATP9B PLA2G12A RAP1A HBE1 ASL USP42 NFIA CEP350 EEF2K MINDY2 ASH2L UBE2L3 THRB MPZL1 DNAAF9 DBF4 PBRM1 ENOX2
EZR TRIM38 RTN3 ABCF1 PRKAR2B STK24 METAP1D NARS2 KLHDC10 COLGALT1 ARHGAP6 PSMB7 CPNE7 UNC13D UBTF PIBF1 MAN1A2 ZNF721 VCP NBAS CTDSPL PKN3 ZNF777 HNRNPU FANCD2
DDB1 TMEM245 MARCHF8 SASH1 CLASP1 MSMO1 ARHGAP24 HMGCS1 ACVR1 PTH2R BLVRB PPARGC1B CSDE1 IFNGR1 DSCAM TBC1D5 LARS1 ARID1B CUL4A NSMCE2 TFPI USP48 UBR4 RABL6 ADAM17
CRBN PTBP2 CDH12 VCL MTCL2 ITGB1BP1 CNKSR3 PPP2R5A PRKDC CLASP2 KIF2C ZEB1 ANKIB1 SRMS SQSTM1 PTTG1IP CPQ CCDC88A RPL11 SERGEF WDR59 PPP3CC CDC45 RDX ATP6V0A1
CPSF3 ANKS1A N4BP2L2 ZEB2 BRD10 YWHAG OXNAD1 ABCA8 CTTN PIP4K2B MFGE8 UBE2G2 PPA1 ZFP64 RERE GNA12 EIF2B3 CENPU CFDP1 AVL9 RPS5 UBE4B XIAP SLC25A37 CHFR
RAB3GAP2 BCR ARHGAP18 RAI14 UBE2D2 PEAK1 IGF2BP1 TP63 VIM RGS20 DNAJC6 AHCTF1 BOP1 PARP1 VTA1 CCDC18 FRRS1 STRN BCLAF1 ANKRD28 XKR3 FAM174B BAHD1 MAGT1 BCL7A
PSMD14 NETO2 APOE MXI1 IFT172 INO80 PLEC PFKP SRSF4 HIP1 SUMO2 ABCA3 CHAF1A CR1L FOXK2 KIF5B RAB22A ZNF394 UBE2B NUDT3 MDM4 EEF1A2 TFDP2 LIMS1 KIAA0319L
MARCHF6 UBN2 ZNF148 RNF213 VWDE RANBP9 GAPVD1 NCAPD2 RYBP ST6GAL1 GPATCH1 POLR2H UXT UBE2D3 KDM5B MND1 GPBP1L1 UBE2Q2 LYN DCAF6 SEC63 ACAP2 CPPED1 ATP13A3 RPL8
PCM1 BTAF1 PAN3 CD47 EIF2AK2 PPP1R12C EDRF1 CEP104 GSR FXN HLCS EIF3I VWA8 ZNF398 HAUS2 CENPO SBNO1 SHCBP1 PRP4K ZBTB44 LBR ZDHHC14 PPTC7 SREK1IP1 RPL32
TANGO2 SH2B3 GNPDA1 MICU2 TACC3 TGFB1 PDAP1 DCAF7 CUL1 KANSL3 XPO1 TAB2 NUCKS1 PUS7L NCAPD3 ST3GAL2 MYO1D RBM28 ANXA4 PPHLN1 RESF1 CD55 RPL15 PI4KB GRIN2D
NSD3 MIER1 CCNF STXBP5 TOP2A RPAP2 RNF24 SESN2 VPS41 BRWD3 SSH2 FDPS WWOX EYA3 CDC27 GPR137 GPAT3 GAB2 TNPO2 ZNF3 WDR4 FBXO11 PCSK6 PRKRIP1 POLR3A
SPTLC2 UBA2 ADAMTS6 TMEM181 GPBP1 SRPK1 TPGS2 NPAT H2BC15 GIGYF2 FASN LMBR1 PHLPP1 SET WHAMM ARID4B ASXL2 PDS5A LRSAM1 MYH10 SRPRA MBD4 EPB41 ADGRB3 FBXO17
STIL ATAD2 CCAR1 RSBN1L R3HDM1 NF1 LAPTM4B SNX13 KLHL20 NIPSNAP2 POLK HBG1 MACF1 LYPLA1 ANXA1 DIAPH3 MTHFD1 GOLM2 PRMT9 MARCHF3 GALNT10 ACSL4 MAP4 BABAM2 NDUFAF2
ZCCHC10 USP33 PPP1R12B SMARCA4 TNFAIP8 TARS1 TCF20 ELAVL1 HMGN1 TUBB6 MEIOB HGS SCAI TOPBP1 PPM1F AFF1 FLAD1 CS COP1 KMT2C BAZ1A ASF1B POU2F1 YME1L1 YY1AP1
SEMA4B CARS1 MAN1A1 WSB1 KPNA6 AGPAT3 MYO9B SMYD2 EVI5 PCYT1A PKP4 SIK2 TM9SF4 RRBP1 PPM1B HNRNPD LRIF1 AGK CTCF ERI3 POLD3 NR2C2

Down-regulated or lower (500):
AARS1, ABHD2, ACACA, ACBD3, ADCY7, AGAP1, AGO2, AGPS, AHCYL2, AK1, AK8, ALG13, AMOTL1, AMPD3, ANK3, ANKRD11, AP3D1, ARFGEF2, ARID2, ARPC4-TTLL3, ARRB1, ASAP1, ASH1L, ASPH, ATAD5,
ATF7IP, ATM, ATP1A4, ATP1B3, ATP2A2, ATP5MC3, ATP5MF, ATXN10, ATXN2, ATXN2L, ATXN7, BAIAP2L1, BAZ1B, BAZ2B, BCAS3, BCL2L2-PABPN1, BIRC6, BPTF, BRAF, BRIP1, BRK1, BTBD9, BZW2, CAB39, CALN1,
CALR, CALU, CAMK2G, CAMKMT, CANX, CAPN7, CAPRIN1, CAPZB, CARD8, CBFA2T3, CCDC12, CCDC125, CCDC57, CCNY, CD151, CD2AP, CDC42BPB, CDCA2, CDK12, CDK13, CDK17, CDKAL1, CDYL, CEMIP2, CENPP,
CEP152, CEP85L, CFAP161, CFLAR, CHD4, CHST11, CKB, CLASRP, CLN6, CMIP, CMTR1, CNOT10, CNTNAP2, COG5, COMMD1, COMT, COPA, COPB1, COPG1, COTL1, COX4I1, CPSF6, CREBBP, CRK, CRKL,
CSNK1G2, CWC27, DBF4B, DCP1A, DDX1, DDX52, DDX56, DGCR2, DGKH, DHX15, DIP2B, DLG1, DLK1, DMXL1, DNAJC8, DNMBP, DOCK8, DST, DSTYK, ECPAS, EGLN1, EGLN3, EIF1, EIF2S3, EIF3H,
EIF4G1, EML4, ENO1, ERP44, ESD, ESRRB, ETV1, ETV6, EVL, EXOC6, FAF1, FAM168A, FAM193A, FAM219A, FAT1, FBL, FBXL17, FBXO28, FBXO34, FBXW7, FERMT3, FGF13, FHIT, FKBP5, FLNA,
FNBP1, FOXK1, FOXO3, FRMD4A, FRYL, FSCN1, GALNT11, GALNT5, GART, GBE1, GCLM, GDA, GDI2, GFOD1, GFPT1, GGA2, GLS2, GLYR1, GMDS, GOLGA4, GPATCH8, GPC5, GRK3, GYS1, H3C4,
HAUS6, HELLS, HERC2, HIBADH, HIPK3, HNRNPC, HPCAL1, HSP90B1, HSPA5, HSPA9, HUWE1, IMMP1L, IMMP2L, IMMT, ING3, INSIG1, INTS6, IPMK, ITFG2, ITGAV, ITPR1, IWS1, KANSL1, KCNAB2, KCTD11,
KDM4B, KDM4C, KDM5A, KHDRBS1, KIF13A, KIF13B, KIF2A, KLHL36, KPNB1, KRT8, KSR1, KYAT1, LARP4, LARS2, LCLAT1, LDLR, LIAS, LMTK2, LRBA, LRP12, LUC7L3, LUZP1, MAP3K3, MAP4K4, MAST4,
MCM4, MCU, MDN1, MED13L, MED15, MEF2C, MEIS2, METTL8, MICAL2, MICU1, MIDEAS, MKI67, MKLN1, MLLT10, MNAT1, MOB3B, MORF4L2, MRPL13, MRPS25, MTF2, MTMR3, MVD, MYLIP, MYO18B, MYO3B,
NALF1, NBEAL2, NCALD, NCAPG2, NCKAP1, NCOA1, NDUFAB1, NDUFS1, NEBL, NEK7, NEU3, NFX1, NIBAN1, NMU, NPR2, NSD1, NSD2, OCIAD1, OGT, OPA3, PAFAH1B2, PAPSS1, PARD3, PARN, PCED1B,
PCLAF, PDE8A, PDIA3, PDIA4, PDSS2, PDXDC1, PFDN1, PGRMC2, PHACTR2, PHKB, PIKFYVE, PJA2, PKIB, PKM, PLCB1, PLCL1, PLIN4, PNPT1, POLG2, PPARD, PPIB, PPIL4, PPP1R12A, PPP1R21, PPP2R5C,
PPP3CB, PPP4R3B, PPP6R2, PRKCA, PRKCB, PRPF40A, PRR11, PRRC2B, PRRC2C, PSMB1, PSMD8, PSME4, PTCD3, PTK2, PTMA, PTPN7, PTPRB, PYCR1, QRICH1, QTMAN, RAB10, RAB11FIP1, RAB14, RAB1A, RAB2A,
RAB6A, RAB8B, RAD18, RAP1B, RBBP6, RBM14-RBM4, RBM19, RBM3, RBM6, RC3H1, RCOR1, REPS1, RFX3, RICTOR, RNF138, RNF168, RNF4, RNPS1, RORA, RPL23A, RPL28, RPN1, RPRD1A, RPS3, RPS4X,
RPS6, RUNX1, SAE1, SATB2, SCAF4, SCARB1, SEC24D, SEC31A, SEC61A1, SEL1L, SEL1L3, SEMA3A, SERPINA2, SERPINB6, SETDB1, SETX, SF3B3, SHTN1, SIK3, SIPA1L1, SKIC3, SLA2, SLBP, SLC12A2, SLC20A2,
SLC22A23, SLC25A2, SLC25A21, SLC27A5, SLC2A1, SLC33A1, SLC38A1, SLC38A9, SLC39A11, SLTM, SMARCAD1, SMG6, SND1, SNX25, SNX3, SON, SORBS1, SORCS1, SOS1, SOX6, SPG11, SPIRE1, SPPL2A, SPTBN1, SSBP4,
SSR1, ST8SIA6, STAT5A, STAT5B, STEAP1B, STK40, STON2, STRBP, STRIP2, STRN3, STT3A, STX7, SUN1, TAF1, TAF2, TANC2, TAOK1, TASOR2, TBC1D22B, TBCK, TBL1X, TCF12, TCF7L2, TET3, THADA,
THEM4, THOC1, TMCC1, TMEM135, TMEM161B, TMEM164, TMEM38B, TMEM41B, TMEM87B, TMOD3, TMSB10, TNIK, TNNT1, TNPO3, TNRC18, TNRC6B, TOR1AIP2, TPX2, TRAK1, TRAM1, TRIM56, TRPM7, TRPS1, TTC28, TTL,
TUBB, TUG1, TUSC3, TXNDC11, TXNIP, TYK2, UBL4A, UBR1, UCK2, UGDH, UNKL, UQCC1, UQCRC1, UROD, USP25, USP34, USP47, UTP4, VAPA, VEZT, VMP1, VPS37A, VTI1A, WARS1, WTAP,
WWC2, XPO5, XPOT, XPR1, XRCC4, XRCC6, YJU2B, YTHDF2, YWHAB, YWHAE, YWHAQ, ZBTB38, ZC3H7B, ZCCHC7, ZMYM2, ZNF106, ZNF277, ZNF282, ZNF346, ZNF638, ZNF789, ZNF83, ZYG11A, ZYG11B, ZZEF1

Gene list: K562 PD98059 10UM 24H
